Organism: Homo sapiens
Source: BioGRID ORCS
Library: Human Improved Genome-wide Knockout CRISPR Library (CRISPRn, knockout, Cas9)
Format: Pool, negative selection
Genes scored: 17990
Analysis: MaGeCK
Hit criterion: Score.3 (FDR) < 0.05
Study: Chai AWY (2020), PMID 32990596

Hits (779):
SF3B5, PUF60, RPL13, ATP6V0C, CENPM, AURKB, XAB2, SNRPD3, SBDS, CRCP, LSM4, CTDP1, PSMB4, KIF23, RPL11, GTPBP4, LSM7, SARS1, RPL36, MED26, MCM7, TICRR, MAX, RACK1, BRF1,
PSMG4, SUPT5H, ALG2, COPB1, RPS19, PRPF19, CLP1, RPS20, MEPCE, SNU13, H2BC9, IMP3, RUVBL2, INTS11, WDR43, POLR2I, PSMB5, PPP2CA, CDC16, WDR77, SF3B3, DHDDS, CCT3, GSPT1, NAA50,
CDC27, ARMC7, RAN, LSM2, CDK1, BIRC5, CRNKL1, RRM1, GPN2, TSR2, MCM2, EIF1AX, POLR2F, FNTA, DAD1, DMAP1, EIF3A, PPWD1, PRMT1, MED11, IARS1, EIF3D, RPS11, EIF4A3, TXNL4A,
UBR4, RPL18A, HNRNPK, AQR, ELOB, RPL28, PSMC4, UBE2M, POLR2A, ALDOA, SNRPD1, ERCC3, CSE1L, PSMD11, PRMT5, RRS1, RPLP1, UBE2C, NUP88, COPS6, DDX54, INTS6, CDC20, CPSF3, CKAP5,
RTF2, SACM1L, PRPF31, TUT1, POLR2C, SMC1A, PHB2, SRSF1, SF3B6, GTF2B, EFL1, USP18, CSNK1A1, GRB2, RPA3, RANGAP1, CCNK, SEC61A1, SF3B4, ALYREF, XRCC6, SPC24, POLR2H, DDX18, POLR2L,
UBE2I, UBA52, RPS21, LUC7L3, MYC, SNUPN, TTC27, SRSF2, RRM2, GTF2A2, LAS1L, NARS1, NOP58, GTF3C5, GTF3C2, DDOST, ANAPC10, TRAPPC1, SMU1, PFDN6, PDCD7, DDX56, MFAP1, MAD2L1, EEF2,
SF3A3, TPR, MDN1, SRP19, PSMB3, USP5, RCC1, TRNT1, RPL37A, KIF18A, THOC2, WDR3, PRPF40A, ORC6, RPS3, PAFAH1B1, EWSR1, ARPC4, SGO1, CENPA, YRDC, TRAPPC8, RPA1, SNRPB, POP5,
PRELID1, EIF3B, TBCB, RPP38, MCM3AP, BCL2L1, RBMX, CDC73, TPI1, RBBP6, PLK1, COPS5, HINFP, SART3, CCT8, MED14, PSMD2, YARS1, GINS2, DKC1, PPP1R8, AAMP, VRK1, COPS8, SKP1,
SRSF11, RPS8, ACTR10, SNRNP25, RPL8, ATP6V1A, COPA, RPS18, POLR1F, GUK1, ATP2A2, H2BC4, RIOK2, SRSF7, ATP6V1B2, ELL, THOC5, PCID2, POLR2G, GNL3, WDR73, POLD1, NUP133, POLR2E, HEATR1,
DDX49, GINS4, SNW1, ZPR1, U2SURP, POLR3K, NCAPG, PRIM1, GEMIN8, PPP2R1A, DTYMK, ZNF335, TRAPPC2, LARS1, AARS1, NHP2, U2AF2, SEC13, RPS7, TAF6, PKMYT1, WARS1, PTPN11, PSMA7, TSR1,
NUP155, PRPF8, MARS1, PRPF38A, CCNA2, SRP54, RPS24, SSU72, CINP, PSMG3, MED4, PAM16, CNOT3, TLK2, DUT, NUTF2, UBL5, ESPL1, ARFRP1, PSMA6, RHOQ, QARS1, TINF2, ACTL6A, EGFR,
EXOSC9, EPRS1, SDHC, DSCR4, NIP7, EIF2S3, TUBGCP4, EDC4, MED20, RFC5, ARIH1, CHMP2A, HSCB, ATP6V0D1, TTI2, UTP20, ACTG1, CSTF3, GEMIN4, BRD4, TRIM37, SDE2, CMPK1, NUDT21, FARSB,
CWC22, SPOUT1, HSPA9, NCAPH2, RPLP2, NELFCD, EIF2B3, RBBP4, CHMP7, DDX11, ALG1, ANAPC11, DBR1, RPS4X, BUD23, EIF2B5, SAE1, SLC25A38, RPL19, RPAP1, DDX47, WDR75, GPKOW, PPAN, CARS1,
PMF1, NPLOC4, NIFK, NRF1, ATP6AP1, RINT1, CHERP, RPL23, DTL, ERCC2, ACTR1A, CCDC86, SRSF3, HNRNPL, PSMA2, PPIL2, CPSF2, ARCN1, RPA2, CDC7, RPL27, NOP16, RPL15, WDR33, ADAR,
METTL16, PPIL4, LONP1, MVK, TUBA1B, RNF20, POLR1C, PSMC6, DDX10, FBXO5, VARS1, SNF8, RPL13A, OGT, CTR9, RSL1D1, SNRPF, HAUS1, PHAX, WDR70, PSMD4, PSMB7, RBM25, SYMPK, EXOC3,
CCT6A, ANAPC1, MAK16, PPP1R12A, CDC42, EIF1, RFC4, ARID2, SUPT6H, LSG1, SUPT16H, CCT5, EIF2B4, ABCB7, EFTUD2, NAT10, TAF1, ABCE1, ACTB, ICE1, SNRPA1, ARGLU1, ANKLE2, DHX36, POLR1B,
FARSA, DHX37, IGBP1, CENATAC, EIF4A1, POLR2M, RRP9, SRBD1, PPP1CB, RPL18, DCP2, CDC123, ABCF1, PSMC3, USP39, WDR18, SNRNP200, GEMIN6, MED9, SNRNP27, PSMA3, MYBBP1A, UXT, YPEL5, CIAO3,
INTS9, FOXM1, TUBB, NCAPG2, DNM2, TOMM22, RPE, DCTN3, LTO1, HMGCS1, ELP1, MED23, RPS5, LTV1, POLR3A, SHC1, TIPARP, TYMS, HMGCR, GAR1, POLR2B, CDC37, H2BC8, PSMB2, UBE2S,
VCP, TSG101, TBCD, CLNS1A, CLTC, SF3B1, LIN52, MAD2L2, PDCD6IP, RPF2, CCDC22, TARS1, POM121C, RCL1, PPP4C, INTS3, BUB3, SNAPC4, ENY2, PABPN1, PRPF4, TOP3A, PWP2, NUP62, MCM5,
PSMD12, RAC1, DHX9, ISCU, ATP5F1A, SNAPC3, MED22, TARDBP, SPDL1, EIF3I, CASTOR1, PLK4, DYNC1H1, MED28, EIF3F, COPE, CDT1, RPS23, KATNB1, CCT7, POLR3E, GRWD1, GTF2A1, MED17, MED31,
ANAPC5, PIP5K1A, PNO1, NRBP1, GPN1, YAP1, DCTN5, ARHGEF7, SNAPC2, SMC4, RPL3, TRAPPC3, CDK11A, HCFC1, RRP7A, UTP25, CFAP298, ATP6V1G1, CCAR1, PCBP1, NEDD8, WDR26, CSNK2B, CRIPTO, GRPEL1,
PRELID3B, EIF5, EXOSC2, COPG1, ISG15, MAT2A, LSM5, POLR3B, PRPF6, PPP1R10, DPAGT1, PSMD6, TUBGCP6, INCENP, SS18L2, SIN3A, MRPL34, NELFA, U2AF1, STX4, MCM3, HMGA1, ZNF407, BAK1, PFN1,
TAF10, NUCLEOLIN, KIN, SRPRA, SHQ1, SNRPD2, XRN1, RAB7A, INTS7, TRIM49D1, TOP2A, CIAO2B, TUBA1C, TMED10, DIMT1, CENPC, USP36, TCOF1, KPNB1, TAF6L, JUNB, TIMM13, LIMS3, FBXW11, THOC3,
SF3A1, COPZ1, TM2D3, USP7, GTF3C1, LCE1F, CDIPT, FNTB, PSMD3, MED27, YJU2, BRF2, GTF2IRD2B, NCAPH, KARS1, RPS13, ZNF574, PHB1, MARK2, ANAPC2, GEMIN7, PSMD1, LCE2A, ATP6V0B, RFC2,
TOPBP1, HNRNPC, CDK7, HAUS4, SFPQ, RBM19, RBBP8, PDPK1, TELO2, TANGO6, UBTF, ALG14, UBA1, VPS4B, LETM1, CCND1, CDC45, HIRA, GNL2, RPS9, SF1, PPRC1, NUP93, CLASRP, SLC35A2,
TBL3, XRCC5, SNAPC1, PAF1, NRDE2, DCTN2, ANLN, TRRAP, CHMP3, PPA1, ATP6V1C1, GGPS1, NUP214, IFITM3, ATP6AP2, NOP56, NEDD1, IST1, INTS10, ITGB1, MED12, NUP205, DDX20, WNK1, RBM42,
GPN3, WDR7, SAP30BP, SYT15, SNRPB2, EXOSC4, NDC80, RPL27A, ERH, DHX33, NSA2, SYS1, SOD2, PSMA1, WDR82, TM2D1, CCDC51, DDX59, RAD51, UTP18, CDK2, IPO13, PSMA4, GEMIN2, GINS1,
GPS1, NGDN, PCNX3, SYF2, ISG20L2, RPL30, VHL, RPS12, STN1, SRP72, AIRIM, CHEK1, DYNC1I2, KLC2, TXN, SF3A2, GTF2F2, CCNH, CCDC174, SRSF10, SMC2, GTF3C4, CEBPZ, BMS1, CHAF1B,
EXOSC7, HTATSF1, RBM14, CEP295, NUDT4, CHST9, UFC1, ELP5, TUBB4B, TBCA, EFR3A, SBNO1, ATMIN, EIF2S1, KRTAP5-6, 729574, TXNL4B, DIS3, H2BC3, PQBP1, FIS1, PISD, STX18, H2BC5, CAPRIN1,
NAA30, UBE2D3, RBM39, EMB, MED30, GTF2F1, PGLYRP4, POLA2, NPAT, TIMM44, SSRP1, DDX5, PFDN2, LSM11, ARL2, PLRG1, RPS14, ACIN1, RBX1, CRCT1, ELP2, VPS37A, ZMAT5, RPS2, URI1,
TAF12, WDR36, GTF2E1, KRTAP4-11, CTC1, TSLIG1, RBM17, ELP3, ZBTB35, UPF2, MT1E, FBXO42, DHX15, NUS1, KRR1, EIF2B2, TAF1A, RPS16, COMMD4, KANSL2, EDF1, RPP21, PCBP2, CENPK, KRTAP21-1,
RPS15, ALG1L1P, RPL31, BCL2L2-PABPN1

Screen: Cell-essential genes in ORL-204
Authors screened for genes whose KO resulted in decreased fitness in this oral squamous carcinoma cell line
Cells: ORL-204 (Oral Squamous Cell Carcinoma Cell Line)
Setup: Timecourse, 18 Days
Phenotype: cell proliferation
